# LJP005 BT20 3H-mitoxantrone-10

Organism: Homo sapiens
Source: Enrichr library LINCS L1000 Chem Pert
Set type: genes differentially expressed after treatment with a drug or compound
Resource: https://clue.io/

Up-regulated or higher (24):
- ALOX5AP (arachidonate 5-lipoxygenase activating protein)
- CALD1 (caldesmon 1)
- CXCL5 (C-X-C motif chemokine ligand 5)
- EFEMP1 (EGF-like fibulin extracellular matrix protein 1)
- EPHA3 (EPH receptor A3)
- ERAP2 (endoplasmic reticulum aminopeptidase 2)
- FOLR1 (folate receptor alpha)
- GSTP1 (glutathione S-transferase pi 1)
- HDGFL3 (HDGF like 3)
- JAM3 (junctional adhesion molecule 3)
- LAMA3 (laminin subunit alpha 3)
- LIMA1 (LIM domain and actin binding 1)
- ME2 (malic enzyme 2)
- MECOM (MDS1 and EVI1 complex locus)
- MMP1 (matrix metallopeptidase 1)
- PLCB4 (phospholipase C beta 4)
- PLS3 (plastin 3)
- PNMA2 (PNMA family member 2)
- PRUNE2 (prune homolog 2 with BCH domain)
- PXDN (peroxidasin)
- RBPMS (RNA binding protein, mRNA processing factor)
- SCGB1D2 (secretoglobin family 1D member 2)
- SCNN1A (sodium channel epithelial 1 subunit alpha)
- SPINK2 (serine peptidase inhibitor Kazal type 2)

Down-regulated or lower (61):
AHR ALOX5 AZGP1 BTG2 CBR3 CCNE2 CEBPD CITED2 CRYM CYP1B1 DDIT4 DKK1 DNAJB1 DUSP4 EGR2 EGR3 EIF5 FABP7 FOSL1 FRZB FZD7 GDF15 HES1 HEXIM1 HMOX1
ID1 IER3 IER5 JAG1 JUNB KYNU LUM MAFF MAN1A1 MS4A3 MTSS1 MYC NFKBIA NOTCH2 NQO1 NR2F1 NR4A2 PHLDA1 PHLDA2 PLK2 PSD3 RNF139 SFN SGK1 SLC25A14
SPOCK1 SULF1 TACSTD2 TBX3 TFAP2A TIPARP TM4SF1 TOB2 WEE1 WNT5A ZFP36
